LJP005 A549 24H-trametinib-1.11
Homo sapiens, Enrichr library LINCS L1000 Chem Pert

Set type: genes differentially expressed after treatment with a drug or compound
Resource: https://clue.io/

Up-regulated or higher (121):
CLU, ST6GALNAC2, ANPEP, DNAJB2, IL32, SLC7A7, HOXA5, NUPR1, LDOC1, BBOX1, PBLD, SOCS2, OPTN, OBSL1, STXBP2, SULT1A2, CRYAB, PDZK1IP1, ERBB2, SPINK2, OSBPL9, TTC39A, AIF1, HACD1, SLC27A2,
AKAP13, NREP, KRT17, YPEL5, PHACTR2, CAV2, FOXO1, FILIP1L, PERP, KRT14, MT1X, NDRG1, RASSF2, ATF3, SYNGR3, SHTN1, SOX4, TRIM29, HMOX1, TNFSF13, SERPINA3, ORAI3, FSTL3, P3H2, SIDT2,
KRT5, GADD45B, CCNG2, EPS8L2, VTCN1, OLR1, FOXO4, IKBKE, CDKN1C, MAP7, SOD2, FOLR1, SGK1, AKR1C3, BCL3, COL1A1, TAGLN2, PXDN, CCDC92, COL5A1, PHYH, LBH, PSMB8, PPP2R3A, ANK3,
NINJ1, ANXA4, TSKU, SFXN3, GDPD5, FOSL2, PTPRK, ATP2B4, LITAF, SCD, CYFIP2, DSE, STAT3, FTH1, ABHD4, ZFP36, TSC22D3, FAM13A, COBL, BNIP3L, DDX3Y, KRT8, SULT1A1, SERPINE1, AVPI1,
SNAI2, JUN, OXTR, CAT, LOX, EFNA1, SYNPO, PDGFC, SCPEP1, S100A10, KRT7, CFB, HMGCR, BST2, GLS, NFIL3, DUSP1, VAMP8, DSP, PLXNB2, LAMA3

Down-regulated or lower (142):
- CKLF (chemokine like factor)
- GAL (galanin and GMAP prepropeptide)
- BIRC5 (baculoviral IAP repeat containing 5)
- TFPI2 (tissue factor pathway inhibitor 2)
- TSEN2 (tRNA splicing endonuclease subunit 2)
- UBE2C (ubiquitin conjugating enzyme E2 C)
- ID1 (inhibitor of DNA binding 1)
- NT5E (5'-nucleotidase ecto)
- BRCA1 (BRCA1 DNA repair associated)
- MYBPC1 (myosin binding protein C1)
- SYT1 (synaptotagmin 1)
- CCDC86 (coiled-coil domain containing 86)
- RFC2 (replication factor C subunit 2)
- FABP5 (fatty acid binding protein 5)
- DUSP6 (dual specificity phosphatase 6)
- WNT5A (Wnt family member 5A)
- STX1A (syntaxin 1A)
- TSPAN8 (tetraspanin 8)
- DKK1 (dickkopf Wnt signaling pathway inhibitor 1)
- MUC5B (mucin 5B, oligomeric mucus/gel-forming)
- CDK2 (cyclin dependent kinase 2)
- ASCL1 (achaete-scute family bHLH transcription factor 1)
- RAD51AP1 (RAD51 associated protein 1)
- NTS (neurotensin)
- ETV5 (ETS variant transcription factor 5)
- CTNNAL1 (catenin alpha like 1)
- NEIL3 (nei like DNA glycosylase 3)
- DHRS2 (dehydrogenase/reductase 2)
- EXO1 (exonuclease 1)
- PSAT1 (phosphoserine aminotransferase 1)
- C7 (complement C7)
- MCM7 (minichromosome maintenance complex component 7)
- MCM5 (minichromosome maintenance complex component 5)
- POLE2 (DNA polymerase epsilon 2, accessory subunit)
- ISL1 (ISL LIM homeobox 1)
- LYZ (lysozyme)
- PRKCH (protein kinase C eta)
- LDB2 (LIM domain binding 2)
- EPHA2 (EPH receptor A2)
- DBF4 (DBF4-CDC7 kinase regulatory subunit)
- SPARCL1 (SPARC like 1)
- ST3GAL5 (ST3 beta-galactoside alpha-2,3-sialyltransferase 5)
- RFC4 (replication factor C subunit 4)
- CYBA (cytochrome b-245 alpha chain)
- NTRK2 (neurotrophic receptor tyrosine kinase 2)
- CDC45 (cell division cycle 45)
- MCM2 (minichromosome maintenance complex component 2)
- CLGN (calmegin)
- TRIB2 (tribbles pseudokinase 2)
- SKP2 (S-phase kinase associated protein 2)
- SPRED2 (sprouty related EVH1 domain containing 2)
- TSPAN5 (tetraspanin 5)
- SLC35F2 (solute carrier family 35 member F2)
- CCNA2 (cyclin A2)
- CXCL8 (C-X-C motif chemokine ligand 8)
- CENPN (centromere protein N)
- FEN1 (flap structure-specific endonuclease 1)
- SPRY4 (sprouty RTK signaling antagonist 4)
- ITGB5 (integrin subunit beta 5)
- LPAR1 (lysophosphatidic acid receptor 1)
- DTL (denticleless E3 ubiquitin protein ligase adapter)
- SOBP (sine oculis binding protein homolog)
- IL1R1 (interleukin 1 receptor type 1)
- ASF1B (anti-silencing function 1B histone chaperone)
- UNG (uracil DNA glycosylase)
- SPRY1 (sprouty RTK signaling antagonist 1)
- PITPNC1 (phosphatidylinositol transfer protein cytoplasmic 1)
- NCAPG (non-SMC condensin I complex subunit G)
- RFC5 (replication factor C subunit 5)
- RGS2 (regulator of G protein signaling 2)
- FERMT1 (FERM domain containing kindlin 1)
- NFATC3 (nuclear factor of activated T cells 3)
- CDC6 (cell division cycle 6)
- CCND1 (cyclin D1)
- CHI3L1 (chitinase 3 like 1)
- POLR3K (RNA polymerase III subunit K)
- SHCBP1 (SHC binding and spindle associated 1)
- CADPS2 (calcium dependent secretion activator 2)
- BCHE (butyrylcholinesterase)
- IER3 (immediate early response 3)
- PRSS3 (serine protease 3)
- PLK1 (polo like kinase 1)
- PTPN12 (protein tyrosine phosphatase non-receptor type 12)
- VRK1 (VRK serine/threonine kinase 1)
- XPOT (exportin for tRNA)
- GSAP (gamma-secretase activating protein)
- NOP16 (NOP16 nucleolar protein)
- SNAP25 (synaptosome associated protein 25)
- MCM10 (minichromosome maintenance 10 replication initiation factor)
- CDT1 (chromatin licensing and DNA replication factor 1)
- MFAP4 (microfibril associated protein 4)
- TACC1 (transforming acidic coiled-coil containing protein 1)
- IL1R2 (interleukin 1 receptor type 2)
- SPRY2 (sprouty RTK signaling antagonist 2)
- CEACAM1 (CEA cell adhesion molecule 1)
- RRM2 (ribonucleotide reductase regulatory subunit M2)
- RPIA (ribose 5-phosphate isomerase A)
- STEAP1 (STEAP family member 1)
- ETV4 (ETS variant transcription factor 4)
- TYMS (thymidylate synthetase)
- IL13RA2 (interleukin 13 receptor subunit alpha 2)
- TRIB3 (tribbles pseudokinase 3)
- LTF (lactotransferrin)
- CDC25A (cell division cycle 25A)
- CXCL1 (C-X-C motif chemokine ligand 1)
- KCTD12 (potassium channel tetramerization domain containing 12)
- UGCG (UDP-glucose ceramide glucosyltransferase)
- SUV39H1 (SUV39H1 histone lysine methyltransferase)
- CDK1 (cyclin dependent kinase 1)
- DSCC1 (DNA replication and sister chromatid cohesion 1)
- ZWINT (ZW10 interacting kinetochore protein)
- ETV1 (ETS variant transcription factor 1)
- ENC1 (ectodermal-neural cortex 1)
- ASRGL1 (asparaginase and isoaspartyl peptidase 1)
- TIPIN (TIMELESS interacting protein)
- GDF15 (growth differentiation factor 15)
- CEACAM6 (CEA cell adhesion molecule 6)
- OLFM1 (olfactomedin 1)
- MCM4 (minichromosome maintenance complex component 4)
- ASNS (asparagine synthetase (glutamine-hydrolyzing))
- PMAIP1 (phorbol-12-myristate-13-acetate-induced protein 1)
- HMGA1 (high mobility group AT-hook 1)
- SQOR (sulfide quinone oxidoreductase)
- FOSL1 (FOS like 1, AP-1 transcription factor subunit)
- NSD2 (nuclear receptor binding SET domain protein 2)
- AKAP12 (A-kinase anchoring protein 12)
- FLRT2 (fibronectin leucine rich transmembrane protein 2)
- PRIM1 (DNA primase subunit 1)
- NAV3 (neuron navigator 3)
- UBE2S (ubiquitin conjugating enzyme E2 S)
- RFC3 (replication factor C subunit 3)
- MCM3 (minichromosome maintenance complex component 3)
- GALNT6 (polypeptide N-acetylgalactosaminyltransferase 6)
- IGFBP4 (insulin like growth factor binding protein 4)
- PHLDA1 (pleckstrin homology like domain family A member 1)
- GINS2 (GINS complex subunit 2)
- PCSK1 (proprotein convertase subtilisin/kexin type 1)
- TFF3 (trefoil factor 3)
- MOXD1 (monooxygenase DBH like 1)
- NPY (neuropeptide Y)
- CEACAM5 (CEA cell adhesion molecule 5)
- TMEM100 (transmembrane protein 100)
